Gene list: LJP007 HCC515 24H-tivantinib-3.33
Species: Homo sapiens
Database: Enrichr library LINCS L1000 Chem Pert
Set type: genes differentially expressed after treatment with a drug or compound
Resource: https://clue.io/

Up-regulated or higher (38):
ADGRE5, ALCAM, AQP1, AURKA, AXL, CA11, CCNA2, CDA, CTSS, CXCL13, EAPP, ECM1, EREG, FABP7, FAM13A, FOSL1, ILK, IRF8, KCNJ16, KIF14, KIF20A, MET, NDFIP1, NEK2, PDGFC,
PDLIM7, PLK1, PLOD2, PSRC1, SASH1, SEPTIN10, SNAP25, SORBS3, TCF4, TGFB1, TGFBI, TMEM45A, YKT6

Down-regulated or lower (65):
PDZK1IP1 SPON2 IFITM1 BST2 CRELD2 ADH1B TCIM MEIS1 FABP5 ASS1 HLA-DQA1 FXYD3 IFI44L IGFBP5 TFRC IGFBP2 GPATCH8 AHNAK LGR5 SCPEP1 CLIC5 CYP4B1 TUBB2A MX1 LTB
PRKAR2B TSPAN8 CLU IFI6 VTCN1 KRT20 SERPING1 SYNE3 DEPP1 PLAAT4 THAP12 SLC75A1 CFB FABP4 SSPN DCN TMEM41B PDZRN3 TMPRSS3 ABCA8 REG1A MDK IFIT1 UCP2 ISG15
MYC AAMDC SPINK1 LOC100505650 CDKN1C S100P PLAT GREM1 CP GEM IFI27 MXRA5 CCL20 ROBO1 HES1
